Organism: Homo sapiens
Source: Enrichr library LINCS L1000 Chem Pert
Set type: genes differentially expressed after treatment with a drug or compound
Resource: https://clue.io/

Up-regulated or higher (23):
- SOX11 (SRY-box transcription factor 11)
- RPA1 (replication protein A1)
- MNAT1 (MNAT1 component of CDK activating kinase)
- PLXNA1 (plexin A1)
- SFRP1 (secreted frizzled related protein 1)
- PTK2B (protein tyrosine kinase 2 beta)
- DICER1 (dicer 1, ribonuclease III)
- HSPH1 (heat shock protein family H (Hsp110) member 1)
- PPP1R14B (protein phosphatase 1 regulatory inhibitor subunit 14B)
- DNMT1 (DNA methyltransferase 1)
- RPA2 (replication protein A2)
- DR1 (down-regulator of transcription 1)
- ENSA (endosulfine alpha)
- RREB1 (ras responsive element binding protein 1)
- ADH5 (alcohol dehydrogenase 5 (class III), chi polypeptide)
- CRY2 (cryptochrome circadian regulator 2)
- CNOT8 (CCR4-NOT transcription complex subunit 8)
- IFI44L (interferon induced protein 44 like)
- RPL18 (ribosomal protein L18)
- IGHM (immunoglobulin heavy constant mu)
- PPP1CA (protein phosphatase 1 catalytic subunit alpha)
- MELK (maternal embryonic leucine zipper kinase)
- KLK8 (kallikrein related peptidase 8)

Down-regulated or lower (9):
DLEC1, ARHGAP25, ATF7IP, DIPK2B, NTRK2, DRD1, HNRNPH3, EXO5, ATF1

Set: CPC001 PC3 6H-caffeic acid phenethyl ester-10.0
